BRD-A39093044_2-[(chloroacetyl)(3-methoxyphenyl)amino]-N-(2-phenylethyl)-2-thien-2-ylacetamide_HT29_6.0_h_10.0_um
Homo sapiens, Harmonizome dataset LINCS L1000 CMAP Signatures of Differentially Expressed Genes for Small Molecules

Set type: small molecule perturbation
Association: gene-small molecule associations by differential expression of gene following small molecule perturbation
Measurement: gene expression by L1000 assay

Increased expression (159):
ABHD4, BTG2, BTG3, TNFAIP3, FOSL1, NR4A3, SPAG9, EGR3, FASN, EIF1, GADD45A, CCN5, CTSL, KDM6B, S100P, NPC1, NFKBIA, MCL1, CDKN1A, IFRD1, FN1, SPRR2B, AKR1B10, ATF3, HSP90AA1,
HBEGF, KRT5, AK1, UGDH, PER1, ODC1, ISG20, CD55, NR4A1, SLC7A11, KRT6A, RGCC, STX1A, PPP1R15A, DDIT4, ATF4, ARHGEF2, MAST4, GABPB1, TRIB1, S100A2, XBP1, BAG3, THBD, HSPA6,
PLAU, KYNU, KLF4, SLC2A3, DNAJB1, EGR1, HSP90AB1, AVPI1, IL6, BNIP3L, HMGCS1, AKR1C2, PLPP3, SCGB2A1, CXCL1, SIK1, HMOX1, SERPINH1, DUSP1, PHLDA1, LDLR, PRNP, FADS1, SPRR1A, KLF7,
ADM, ISLR, KDM3A, ASNS, HERPUD1, SERPINB2, CTH, PHLDA2, GCLM, JMJD6, CCNL1, CHORDC1, VEGFA, HLA-DQA1, GADD45B, INHBA, ARC, HSPD1, KCNK1, GDF15, IER5, NAMPT, NDRG1, ZFAND5, CXCL8,
SERPINB3, CYP51A1, FOSL2, JUN, ZFP36L1, ZFP36, HSPH1, EZR, FOSB, FOXO3, SELE, ZC3H12A, FOS, STC1, PPARD, FBN2, MAFF, RELB, SMAD3, PIR, PERP, SCD, KLF10, AKR1C1, KRT6B,
HCAR3, 1060P11.3, HK2, SLC3A2, DUSP5, KRT14, HSPA5, DNAJB4, CXCL3, SFN, CXCL2, PLAUR, DUSP2, PMAIP1, SAT1, PKP1, KLF6, CHMP1B, TUBB2A, JUND, ETS2, HTATIP2, KLHL24, DSP, MAP1LC3B,
HSPA8, DDIT3, BTG1, INSIG1, SQSTM1, HSPA1A, NR4A2, JUNB, PKD1P1

Decreased expression (65):
- ADH1B (alcohol dehydrogenase 1B (class I), beta polypeptide)
- ADO (2-aminoethanethiol dioxygenase)
- ALOX5 (arachidonate 5-lipoxygenase)
- ANKRD46 (ankyrin repeat domain 46)
- ARHGDIB (Rho GDP dissociation inhibitor beta)
- AURKA (aurora kinase A)
- B3GNT1
- BST2 (bone marrow stromal cell antigen 2)
- CCNA2 (cyclin A2)
- CCNB2 (cyclin B2)
- CCND2 (cyclin D2)
- CDKN3 (cyclin dependent kinase inhibitor 3)
- CENPA (centromere protein A)
- DCK (deoxycytidine kinase)
- DLGAP5 (DLG associated protein 5)
- DNAAF2 (dynein axonemal assembly factor 2)
- DNAJA3 (DnaJ heat shock protein family (Hsp40) member A3)
- DUSP6 (dual specificity phosphatase 6)
- ERBB2 (erb-b2 receptor tyrosine kinase 2)
- ERBB3 (erb-b2 receptor tyrosine kinase 3)
- FANCF (FA complementation group F)
- FBXO9 (F-box protein 9)
- FEN1 (flap structure-specific endonuclease 1)
- FHL1 (four and a half LIM domains 1)
- GATA2 (GATA binding protein 2)
- GIMAP6 (GTPase, IMAP family member 6)
- GTF3A (general transcription factor IIIA)
- GUCY1A1 (guanylate cyclase 1 soluble subunit alpha 1)
- H4C3 (H4 clustered histone 3)
- HOPX (HOP homeobox)
- HOXA10 (homeobox A10)
- JADE2 (jade family PHD finger 2)
- KIF18B (kinesin family member 18B)
- KIF20A (kinesin family member 20A)
- MGP (matrix Gla protein)
- MMD (monocyte to macrophage differentiation associated)
- MRTFB (myocardin related transcription factor B)
- MXRA5 (matrix remodeling associated 5)
- NAT1 (N-acetyltransferase 1)
- NPY1R (neuropeptide Y receptor Y1)
- NRIP1 (nuclear receptor interacting protein 1)
- PCGF2 (polycomb group ring finger 2)
- PEG10 (paternally expressed 10)
- PIP4K2B (phosphatidylinositol-5-phosphate 4-kinase type 2 beta)
- PLK1 (polo like kinase 1)
- POLE2 (DNA polymerase epsilon 2, accessory subunit)
- PON2 (paraoxonase 2)
- POSTN (periostin)
- PTGDS (prostaglandin D2 synthase)
- RARRES1 (retinoic acid receptor responder 1)
- RRS1 (regulator of ribosome synthesis 1)
- SORL1 (sortilin related receptor 1)
- SOX11 (SRY-box transcription factor 11)
- SPARC (secreted protein acidic and cysteine rich)
- SPINK2 (serine peptidase inhibitor Kazal type 2)
- ST6GAL1 (ST6 beta-galactoside alpha-2,6-sialyltransferase 1)
- SYNRG (synergin gamma)
- TFPI2 (tissue factor pathway inhibitor 2)
- TIMM9 (translocase of inner mitochondrial membrane 9)
- TLE1 (TLE family member 1, transcriptional corepressor)
- TNFSF10 (TNF superfamily member 10)
- TNS3 (tensin 3)
- TRIM14 (tripartite motif containing 14)
- TSPAN12 (tetraspanin 12)
- VCAN (versican)
